CPC006 SKMEL28 6H-as605240-10.0
Homo sapiens, Enrichr library LINCS L1000 Chem Pert

Set type: genes differentially expressed after treatment with a drug or compound
Resource: https://clue.io/

Up-regulated or higher (55):
- FKBP14 (FKBP prolyl isomerase 14)
- FPGS (folylpolyglutamate synthase)
- TMEM230 (transmembrane protein 230)
- AAK1 (AP2 associated kinase 1)
- PLPBP (pyridoxal phosphate binding protein)
- CD68 (CD68 molecule)
- MSX1 (msh homeobox 1)
- TRPM3 (transient receptor potential cation channel subfamily M member 3)
- PROS1 (protein S)
- ADSL (adenylosuccinate lyase)
- ABHD2 (abhydrolase domain containing 2, acylglycerol lipase)
- NRG1 (neuregulin 1)
- ETF1 (eukaryotic translation termination factor 1)
- CASKIN2 (CASK interacting protein 2)
- GINS3 (GINS complex subunit 3)
- APOA1 (apolipoprotein A1)
- ZNF821 (zinc finger protein 821)
- CD7 (CD7 molecule)
- LDAH (lipid droplet associated hydrolase)
- ATP6V0E1 (ATPase H+ transporting V0 subunit e1)
- GFPT1 (glutamine--fructose-6-phosphate transaminase 1)
- DNAH6 (dynein axonemal heavy chain 6)
- SPAG7 (sperm associated antigen 7)
- MFNG (MFNG O-fucosylpeptide 3-beta-N-acetylglucosaminyltransferase)
- HBS1L (HBS1 like translational GTPase)
- CREBBP (CREB binding lysine acetyltransferase)
- GRK6 (G protein-coupled receptor kinase 6)
- BMAL1 (basic helix-loop-helix ARNT like 1)
- BRD3OS (BRD3 opposite strand)
- KCNF1 (potassium voltage-gated channel modifier subfamily F member 1)
- IGFBP1 (insulin like growth factor binding protein 1)
- BNC2 (basonuclin zinc finger protein 2)
- CREB1 (cAMP responsive element binding protein 1)
- RPAP1 (RNA polymerase II associated protein 1)
- COX7B (cytochrome c oxidase subunit 7B)
- CALM1 (calmodulin 1)
- ADA (adenosine deaminase)
- CDC14B (cell division cycle 14B)
- COX7A2 (cytochrome c oxidase subunit 7A2)
- FGF14 (fibroblast growth factor 14)
- APMAP (adipocyte plasma membrane associated protein)
- BTF3P11 (basic transcription factor 3 pseudogene 11)
- FZD9 (frizzled class receptor 9)
- DLGAP2 (DLG associated protein 2)
- OGFRL1 (opioid growth factor receptor like 1)
- CRBN (cereblon)
- AFF1 (ALF transcription elongation factor 1)
- BEX4 (brain expressed X-linked 4)
- NOP14-AS1 (NOP14 antisense RNA 1)
- SMC3 (structural maintenance of chromosomes 3)
- ABR (ABR activator of RhoGEF and GTPase)
- GTF2E2 (general transcription factor IIE subunit 2)
- HUNK (hormonally up-regulated Neu-associated kinase)
- APEH (acylaminoacyl-peptide hydrolase)
- HLA-DRA (major histocompatibility complex, class II, DR alpha)

Down-regulated or lower (94):
- ACSBG1 (acyl-CoA synthetase bubblegum family member 1)
- ADH5 (alcohol dehydrogenase 5 (class III), chi polypeptide)
- ADRB3 (adrenoceptor beta 3)
- AGO1 (argonaute RISC component 1)
- AICDA (activation induced cytidine deaminase)
- AIF1 (allograft inflammatory factor 1)
- AKR1B1 (aldo-keto reductase family 1 member B)
- ALDOC (aldolase, fructose-bisphosphate C)
- ALX3 (ALX homeobox 3)
- AMACR (alpha-methylacyl-CoA racemase)
- ANKRD10 (ankyrin repeat domain 10)
- ARAP2 (ArfGAP with RhoGAP domain, ankyrin repeat and PH domain 2)
- ARHGAP25 (Rho GTPase activating protein 25)
- ARIH1 (ariadne RBR E3 ubiquitin protein ligase 1)
- ASAP3 (ArfGAP with SH3 domain, ankyrin repeat and PH domain 3)
- ATP11A (ATPase phospholipid transporting 11A)
- ATP6V0C (ATPase H+ transporting V0 subunit c)
- BHLHE40 (basic helix-loop-helix family member e40)
- BICD2 (BICD cargo adaptor 2)
- C1orf35 (chromosome 1 open reading frame 35)
- C5 (complement C5)
- CA4 (carbonic anhydrase 4)
- CACNB1 (calcium voltage-gated channel auxiliary subunit beta 1)
- CANX (calnexin)
- CARMIL1 (capping protein regulator and myosin 1 linker 1)
- CCDC30 (coiled-coil domain containing 30)
- CCL5 (C-C motif chemokine ligand 5)
- CCR9 (C-C motif chemokine receptor 9)
- CD3G (CD3 gamma subunit of T-cell receptor complex)
- CD4 (CD4 molecule)
- CDC40 (cell division cycle 40)
- CDK12 (cyclin dependent kinase 12)
- CEP83 (centrosomal protein 83)
- CGGBP1 (CGG triplet repeat binding protein 1)
- CHD7 (chromodomain helicase DNA binding protein 7)
- CHMP1B (charged multivesicular body protein 1B)
- CHMP3 (charged multivesicular body protein 3)
- CHORDC1 (cysteine and histidine rich domain containing 1)
- CHRNG (cholinergic receptor nicotinic gamma subunit)
- CLCA2 (chloride channel accessory 2)
- CLDN15 (claudin 15)
- COL1A1 (collagen type I alpha 1 chain)
- CTTN (cortactin)
- DHRS7 (dehydrogenase/reductase 7)
- DHRS9 (dehydrogenase/reductase 9)
- DICER1 (dicer 1, ribonuclease III)
- DPM2 (dolichyl-phosphate mannosyltransferase subunit 2, regulatory)
- DSP (desmoplakin)
- EGFR (epidermal growth factor receptor)
- EHMT1 (euchromatic histone lysine methyltransferase 1)
- EIF4E2 (eukaryotic translation initiation factor 4E family member 2)
- ELK4 (ETS transcription factor ELK4)
- EPOR (erythropoietin receptor)
- FAM149B1 (family with sequence similarity 149 member B1)
- FAM153A (family with sequence similarity 153 member A)
- FERMT2 (FERM domain containing kindlin 2)
- FOXO1 (forkhead box O1)
- G6PC2 (glucose-6-phosphatase catalytic subunit 2)
- GDPD5 (glycerophosphodiester phosphodiesterase domain containing 5)
- GNA11 (G protein subunit alpha 11)
- GPD2 (glycerol-3-phosphate dehydrogenase 2)
- GRN (granulin precursor)
- GTF3C2 (general transcription factor IIIC subunit 2)
- GYG2 (glycogenin 2)
- H3C8 (H3 clustered histone 8)
- HCN2 (hyperpolarization activated cyclic nucleotide gated potassium and sodium channel 2)
- HDAC6 (histone deacetylase 6)
- HLA-DMA (major histocompatibility complex, class II, DM alpha)
- HNF4A (hepatocyte nuclear factor 4 alpha)
- HNRNPAB (heterogeneous nuclear ribonucleoprotein A/B)
- HSD17B11 (hydroxysteroid 17-beta dehydrogenase 11)
- ITCH (itchy E3 ubiquitin protein ligase)
- ITPR2 (inositol 1,4,5-trisphosphate receptor type 2)
- JPT2 (Jupiter microtubule associated homolog 2)
- KIF5B (kinesin family member 5B)
- LCOR (ligand dependent nuclear receptor corepressor)
- LINC01565 (long independently transcribed non-coding RNA 1565)
- MTCL1 (microtubule crosslinking factor 1)
- NPR1 (natriuretic peptide receptor 1)
- P4HTM (prolyl 4-hydroxylase, transmembrane)
- PGM1 (phosphoglucomutase 1)
- PSMB10 (proteasome 20S subunit beta 10)
- PTK2B (protein tyrosine kinase 2 beta)
- PTPRK (protein tyrosine phosphatase receptor type K)
- RUVBL1 (RuvB like AAA ATPase 1)
- SESN1 (sestrin 1)
- SH3BP5 (SH3 domain binding protein 5)
- SLC14A2 (solute carrier family 14 member 2)
- SMNDC1 (survival motor neuron domain containing 1)
- SUV39H1 (SUV39H1 histone lysine methyltransferase)
- SYPL1 (synaptophysin like 1)
- TFEB (transcription factor EB)
- TMCO1 (transmembrane and coiled-coil domains 1)
- USP22 (ubiquitin specific peptidase 22)
